Organism: Homo sapiens
Source: Harmonizome dataset Tahoe Therapeutics Tahoe 100M Perturbation Atlas
Set type: drug perturbation
Association: gene-drug perturbation associations by differential expression of gene following drug perturbation
Measurement: gene expression by RNA-seq

Increased expression (100):
HSP90AB1 TXNRD1 NPM1 PABPC1 XPO1 HSPA5 TFPI2 ZCCHC7 CSDE1 NAP1L1 HNRNPA2B1 IPO7 KDM3A ERRFI1 CALM2 PHIP YWHAZ TRIO YWHAE NFAT5 MATR3 CAPZA1 ASH1L HNRNPU JMJD1C
ZFAND3 MARCHF4 PRRC2C RBM39 PPP6R3 KDM2A SMCHD1 RTN4 CAMKMT KHDC4 DNAJC5 PCBP2 OGA EEF1A1 SPAG9 NIPBL COG5 HSPD1 COPA GPHN WNK1 PPFIA1 BIRC6 MED13L MED13
RPLP0 ZNF292 LRPPRC GOLGA4 KMT2E PUM2 RAD51B TPM3 PREPL HSP90B1 PRKDC SNRNP200 NUFIP2 SRP54 POLR2B MORF4L2 GNAI3 CAMTA1 UBE2H SYNCRIP CTNNA1 MKLN1 ATAD2 SEC31A TFG
TRIM33 PCNX1 CSNK1A1 GFPT1 NUP153 NOP58 PGK1 TOP2B NCKAP1 SBF2 FXR1 NCAPG2 ZMYM2 SUCO ERBIN CHD1 PTGES3 ADAM17 RAB6A TEAD1 RB1CC1 NF1 PDIA6 ATF6 WAC

Decreased expression (100):
- AKAP12 (A-kinase anchoring protein 12)
- ITPR2 (inositol 1,4,5-trisphosphate receptor type 2)
- EGR1 (early growth response 1)
- TMSB10 (thymosin beta 10)
- VIM (vimentin)
- MTHFD1L (methylenetetrahydrofolate dehydrogenase (NADP+ dependent) 1 like)
- OSMR (oncostatin M receptor)
- TANC2 (tetratricopeptide repeat, ankyrin repeat and coiled-coil containing 2)
- THSD4 (thrombospondin type 1 domain containing 4)
- IFI6 (interferon alpha inducible protein 6)
- POTEF (POTE ankyrin domain family member F)
- AFF3 (ALF transcription elongation factor 3)
- GAPDH (glyceraldehyde-3-phosphate dehydrogenase)
- PDE10A (phosphodiesterase 10A)
- HLA-B (major histocompatibility complex, class I, B)
- HMGA2 (high mobility group AT-hook 2)
- TPM4 (tropomyosin 4)
- MT2A (metallothionein 2A)
- SCD (stearoyl-CoA desaturase)
- EIF2AK2 (eukaryotic translation initiation factor 2 alpha kinase 2)
- RYR3 (ryanodine receptor 3)
- ACTG1 (actin gamma 1)
- GBE1 (1,4-alpha-glucan branching enzyme 1)
- WWOX (WW domain containing oxidoreductase)
- PHLDB2 (pleckstrin homology like domain family B member 2)
- PRH1 (proline rich protein HaeIII subfamily 1)
- RPS6 (ribosomal protein S6)
- MCL1 (MCL1 apoptosis regulator, BCL2 family member)
- PRKCE (protein kinase C epsilon)
- KCNMA1 (potassium calcium-activated channel subfamily M alpha 1)
- PFN1 (profilin 1)
- RIMS2 (regulating synaptic membrane exocytosis 2)
- IER3 (immediate early response 3)
- RPS8 (ribosomal protein S8)
- PYGL (glycogen phosphorylase L)
- RPL35A (ribosomal protein L35a)
- NCOA7 (nuclear receptor coactivator 7)
- LOC102724023 (glutamine amidotransferase class 1 domain containing 3B)
- ACTN1 (actinin alpha 1)
- HELZ2 (helicase with zinc finger 2)
- TPM2 (tropomyosin 2)
- ATG7 (autophagy related 7)
- RPS10 (ribosomal protein S10)
- GNAS (GNAS complex locus)
- SHANK2 (SH3 and multiple ankyrin repeat domains 2)
- RNF213 (ring finger protein 213)
- EGFR (epidermal growth factor receptor)
- IGF2 (insulin like growth factor 2)
- PARP14 (poly(ADP-ribose) polymerase family member 14)
- TAPBP (TAP binding protein)
- EPAS1 (endothelial PAS domain protein 1)
- MARCKS (myristoylated alanine rich protein kinase C substrate)
- RPL9 (ribosomal protein L9)
- HDGF (heparin binding growth factor)
- RPL36 (ribosomal protein L36)
- FTH1 (ferritin heavy chain 1)
- MCTP1 (multiple C2 and transmembrane domain containing 1)
- STC1 (stanniocalcin 1)
- ETV6 (ETS variant transcription factor 6)
- PDLIM5 (PDZ and LIM domain 5)
- PITPNC1 (phosphatidylinositol transfer protein cytoplasmic 1)
- SVIL (supervillin)
- ATXN1 (ataxin 1)
- RPL28 (ribosomal protein L28)
- CITED2 (Cbp/p300 interacting transactivator with ED-rich tail 2)
- BASP1 (brain abundant membrane attached signal protein 1)
- NTSR1 (neurotensin receptor 1)
- PLSCR1 (phospholipid scramblase 1)
- RPS19 (ribosomal protein S19)
- EHBP1 (EH domain binding protein 1)
- RPS3 (ribosomal protein S3)
- ERO1A (endoplasmic reticulum oxidoreductase 1 alpha)
- TFPI (tissue factor pathway inhibitor)
- CACNA2D1 (calcium voltage-gated channel auxiliary subunit alpha2delta 1)
- SMAD3 (SMAD family member 3)
- SEMA3C (semaphorin 3C)
- MMP12 (matrix metallopeptidase 12)
- MYADM (myeloid associated differentiation marker)
- PCNX4 (pecanex 4)
- GNB1 (G protein subunit beta 1)
- HLA-A (major histocompatibility complex, class I, A)
- ITSN1 (intersectin 1)
- PTPRF (protein tyrosine phosphatase receptor type F)
- DOCK1 (dedicator of cytokinesis 1)
- FTL (ferritin light chain)
- BNC2 (basonuclin zinc finger protein 2)
- SHC1 (SHC adaptor protein 1)
- EIF4G3 (eukaryotic translation initiation factor 4 gamma 3)
- ADARB2 (adenosine deaminase RNA specific B2 (inactive))
- CUX1 (cut like homeobox 1)
- CCDC91 (coiled-coil domain containing 91)
- TRIM9 (tripartite motif containing 9)
- PMP22 (peripheral myelin protein 22)
- NEBL (nebulette)
- RPL35 (ribosomal protein L35)
- STEAP3 (STEAP3 metalloreductase)
- SDK1 (sidekick cell adhesion molecule 1)
- CACNA1A (calcium voltage-gated channel subunit alpha1 A)
- XKR6 (XK related 6)
- PTMS (parathymosin)

Gene list: Hesperidin_NCI-H23
Hesperidin perturbation in NCI-H23 cell line (Tahoe Therapeutics)
